Organism: Homo sapiens
Source: Enrichr library LINCS L1000 Chem Pert
Set type: genes differentially expressed after treatment with a drug or compound
Resource: https://clue.io/

Up-regulated or higher (76):
ACLY, ADAM12, APOLD1, ARG2, ATF3, AZGP1, CA12, CCN3, CDH2, CDKN1B, CFB, CHEK2, CLU, COL14A1, CP, CXCL2, CXCL8, CYP1B1, DDIT4, DOK5, E2F2, EPAS1, FASN, FEZ2, FHL1,
FOXG1, GLUL, IQGAP2, ISYNA1, KCNE4, KLF2, LAMB1, LEPR, LPL, MAGED2, MAMLD1, MLF1, MYC, NFIL3, NFKBIA, NIBAN1, NKX3-1, NPR3, NPY, NTRK2, OAT, OLFML2B, PAK6, PBX3, PCOLCE2,
PDE1A, PDE4DIP, PEG10, PENK, PRDX2, PRKCH, PTN, RCAN2, RGS1, RPS4Y1, RPS6KA3, S100A10, SCG2, SLIT2, STAT5B, TAC1, TCIM, TIPARP, TMSB15A, TNC, TNS1, TPBG, TSC22D1, VAT1, VCAM1,
WFDC2

Down-regulated or lower (49):
- ABLIM1 (actin binding LIM protein 1)
- AMIGO2 (adhesion molecule with Ig like domain 2)
- ANXA3 (annexin A3)
- BLNK (B cell linker)
- BRCA1 (BRCA1 DNA repair associated)
- CD55 (CD55 molecule (Cromer blood group))
- CITED2 (Cbp/p300 interacting transactivator with ED-rich tail 2)
- CLC (Charcot-Leyden crystal galectin)
- CLDN18 (claudin 18)
- CLTB (clathrin light chain B)
- COL4A5 (collagen type IV alpha 5 chain)
- CST1 (cystatin SN)
- DEGS1 (delta 4-desaturase, sphingolipid 1)
- EED (embryonic ectoderm development)
- EIF5 (eukaryotic translation initiation factor 5)
- ELANE (elastase, neutrophil expressed)
- EVL (Enah/Vasp-like)
- EZH2 (enhancer of zeste 2 polycomb repressive complex 2 subunit)
- GALNT3 (polypeptide N-acetylgalactosaminyltransferase 3)
- GPRC5A (G protein-coupled receptor class C group 5 member A)
- IGL (immunoglobulin lambda locus)
- LUC7L3 (LUC7 like 3 pre-mRNA splicing factor)
- MAT2A (methionine adenosyltransferase 2A)
- MICAL2 (microtubule associated monooxygenase, calponin and LIM domain containing 2)
- NUP85 (nucleoporin 85)
- NVL (nuclear VCP like)
- PDHX (pyruvate dehydrogenase complex component X)
- PDXK (pyridoxal kinase)
- PEX11A (peroxisomal biogenesis factor 11 alpha)
- PSIP1 (PC4 and SRSF1 interacting protein 1)
- RBM34 (RNA binding motif protein 34)
- RNASET2 (ribonuclease T2)
- RNMT (RNA guanine-7 methyltransferase)
- SEH1L (SEH1 like nucleoporin)
- SLC1A1 (solute carrier family 1 member 1)
- SLC7A1 (solute carrier family 7 member 1)
- SMAD3 (SMAD family member 3)
- SPP1 (secreted phosphoprotein 1)
- ST7 (suppression of tumorigenicity 7)
- TAGLN (transgelin)
- TBP (TATA-box binding protein)
- TNS3 (tensin 3)
- TUBA4A (tubulin alpha 4a)
- U2SURP (U2 snRNP associated SURP domain containing)
- VNN1 (vanin 1)
- WNT5A (Wnt family member 5A)
- XIST (X inactive specific transcript)
- ZIC1 (Zic family zinc finger 1)
- ZMYM2 (zinc finger MYM-type containing 2)

Gene list: LJP005 MCF7 3H-crizotinib-10
